# (S)-(-)-Pindolol

Organism: Homo sapiens
Source: Enrichr library Proteomics Drug Atlas 2023
Set type: proteins whose abundance changes after treatment with a compound
Resource: https://www.nature.com/articles/s41587-022-01539-0

Up-regulated or higher (147):
- TP73 (tumor protein p73)
- ALG12 (ALG12 alpha-1,6-mannosyltransferase)
- TRAF3 (TNF receptor associated factor 3)
- GALNT5 (polypeptide N-acetylgalactosaminyltransferase 5)
- PXN (paxillin)
- UBE2Q2 (ubiquitin conjugating enzyme E2 Q2)
- PHF13 (PHD finger protein 13)
- PMF1 (polyamine modulated factor 1)
- ZNF263 (zinc finger protein 263)
- PPP4R4 (protein phosphatase 4 regulatory subunit 4)
- MON1B (MON1 vesicular trafficking associated B)
- SETD3 (SET domain containing 3, actin N3(tau)-histidine methyltransferase)
- GNG5 (G protein subunit gamma 5)
- H4C1 (H4 clustered histone 1)
- NAA38 (N-alpha-acetyltransferase 38, NatC auxiliary subunit)
- KMT2B (lysine methyltransferase 2B)
- SHC4 (SHC adaptor protein 4)
- ZNF692 (zinc finger protein 692)
- SGSM1 (small G protein signaling modulator 1)
- ENTPD4 (ectonucleoside triphosphate diphosphohydrolase 4)
- HEXD (hexosaminidase D)
- CBY1 (chibby 1, beta catenin antagonist)
- PLEKHA6 (pleckstrin homology domain containing A6)
- TM7SF2 (transmembrane 7 superfamily member 2)
- LRRC7 (leucine rich repeat containing 7)
- KCNN4 (potassium calcium-activated channel subfamily N member 4)
- AP1S2 (adaptor related protein complex 1 subunit sigma 2)
- ATF7 (activating transcription factor 7)
- ZNF286A (zinc finger protein 286A)
- LYPD3 (LY6/PLAUR domain containing 3)
- SNED1 (sushi, nidogen and EGF like domains 1)
- ONECUT3 (one cut homeobox 3)
- ERCC6L2 (ERCC excision repair 6 like 2)
- ZNF430 (zinc finger protein 430)
- TAMM41 (TAM41 mitochondrial translocator assembly and maintenance homolog)
- RHBDD1 (rhomboid domain containing 1)
- SPOPL (speckle type BTB/POZ protein like)
- TRPM7 (transient receptor potential cation channel subfamily M member 7)
- PGBD2 (piggyBac transposable element derived 2)
- CA8 (carbonic anhydrase 8 (inactive))
- ADGRG6 (adhesion G protein-coupled receptor G6)
- KIF3A (kinesin family member 3A)
- NR1D2 (nuclear receptor subfamily 1 group D member 2)
- TBC1D13 (TBC1 domain family member 13)
- FZD3 (frizzled class receptor 3)
- RAPGEF5 (Rap guanine nucleotide exchange factor 5)
- THAP9 (THAP domain containing 9)
- TOMM5 (translocase of outer mitochondrial membrane 5)
- IDUA (alpha-L-iduronidase)
- STK35 (serine/threonine kinase 35)
- AURKAIP1 (aurora kinase A interacting protein 1)
- USP19 (ubiquitin specific peptidase 19)
- TIPE1 (TNF alpha induced protein 8 like 1)
- DBNL (drebrin like)
- PLEKHA7 (pleckstrin homology domain containing A7)
- TFAP2E (transcription factor AP-2 epsilon)
- OTX1 (orthodenticle homeobox 1)
- SLC41A2 (solute carrier family 41 member 2)
- AASDH (aminoadipate-semialdehyde dehydrogenase)
- ADGRV1 (adhesion G protein-coupled receptor V1)
- RTN4RL2 (reticulon 4 receptor like 2)
- CUBN (cubilin)
- SLC41A3 (solute carrier family 41 member 3)
- EPS8L1 (EPS8 signaling adaptor L1)
- ATP9B (ATPase phospholipid transporting 9B)
- PARPBP (PARP1 binding protein)
- NR2C1 (nuclear receptor subfamily 2 group C member 1)
- TTLL4 (tubulin tyrosine ligase like 4)
- ZNF320 (zinc finger protein 320)
- MRPS18C (mitochondrial ribosomal protein S18C)
- SOCS2 (suppressor of cytokine signaling 2)
- ABITRAM (actin binding transcription modulator)
- SPPL2A (signal peptide peptidase like 2A)
- SLC25A33 (solute carrier family 25 member 33)
- FAM241B (family with sequence similarity 241 member B)
- HLA-B (major histocompatibility complex, class I, B)
- CYBA (cytochrome b-245 alpha chain)
- TNNC2 (troponin C2, fast skeletal type)
- PTGS1 (prostaglandin-endoperoxide synthase 1)
- TIMM8B (translocase of inner mitochondrial membrane 8 homolog B)
- USPL1 (ubiquitin specific peptidase like 1)
- SELENOK (selenoprotein K)
- NPNT (nephronectin)
- TTN (titin)
- AGAP2 (ArfGAP with GTPase domain, ankyrin repeat and PH domain 2)
- RAB36 (RAB36, member RAS oncogene family)
- OSMR (oncostatin M receptor)
- MADD (MAP kinase activating death domain)
- BOD1 (biorientation of chromosomes in cell division 1)
- ABHD4 (abhydrolase domain containing 4, N-acyl phospholipase B)
- RASSF3 (Ras association domain family member 3)
- ARHGEF39 (Rho guanine nucleotide exchange factor 39)
- DNA2 (DNA replication helicase/nuclease 2)
- TFAP2A (transcription factor AP-2 alpha)
- ZDHHC3 (zDHHC palmitoyltransferase 3)
- CALU (calumenin)
- REX1BD (required for excision 1-B domain containing)
- VMA21 (vacuolar ATPase assembly factor VMA21)
- AP5B1 (adaptor related protein complex 5 subunit beta 1)
- DDIT4 (DNA damage inducible transcript 4)
- PGGT1B (protein geranylgeranyltransferase type I subunit beta)
- XBP1 (X-box binding protein 1)
- ZNF480 (zinc finger protein 480)
- SGSH (N-sulfoglucosamine sulfohydrolase)
- SH3RF2 (SH3 domain containing ring finger 2)
- PXMP2 (peroxisomal membrane protein 2)
- CREBZF (CREB/ATF bZIP transcription factor)
- ANKRD46 (ankyrin repeat domain 46)
- MTHFR (methylenetetrahydrofolate reductase)
- MZT2B (mitotic spindle organizing protein 2B)
- PRSS12 (serine protease 12)
- POTEE (POTE ankyrin domain family member E)
- CBLL1 (Cbl proto-oncogene like 1)
- PCTP (phosphatidylcholine transfer protein)
- RND3 (Rho family GTPase 3)
- MLF1 (myeloid leukemia factor 1)
- MCOLN2 (mucolipin TRP cation channel 2)
- CPLANE1 (ciliogenesis and planar polarity effector complex subunit 1)
- PCNX1 (pecanex 1)
- ZNF169 (zinc finger protein 169)
- WDR89 (WD repeat domain 89)
- ZBTB24 (zinc finger and BTB domain containing 24)
- RPL31 (ribosomal protein L31)
- ZNF2 (zinc finger protein 2)
- BNIP2 (BCL2 interacting protein 2)
- PARP8 (poly(ADP-ribose) polymerase family member 8)
- MCF2L (MCF.2 cell line derived transforming sequence like)
- DERPC (DERPC proline and glycine rich nuclear protein)
- EPHA5 (EPH receptor A5)
- RTL8C (retrotransposon Gag like 8C)
- CCDC110 (coiled-coil domain containing 110)
- SLC6A6 (solute carrier family 6 member 6)
- YPEL5 (yippee like 5)
- BLOC1S4 (biogenesis of lysosomal organelles complex 1 subunit 4)
- LRRFIP1 (LRR binding FLII interacting protein 1)
- TIGD5 (tigger transposable element derived 5)
- HMCN1 (hemicentin 1)
- RCE1 (Ras converting CAAX endopeptidase 1)
- SLC11A2 (solute carrier family 11 member 2)
- STON2 (stonin 2)
- NABP1 (nucleic acid binding protein 1)
- ANKS6 (ankyrin repeat and sterile alpha motif domain containing 6)
- SPICE1 (spindle and centriole associated protein 1)
- ZNF566 (zinc finger protein 566)
- NOL3 (nucleolar protein 3)
- ALOXE3 (arachidonate epidermal lipoxygenase 3)
- BMERB1 (bMERB domain containing 1)

Down-regulated or lower (144):
- ABCA2 (ATP binding cassette subfamily A member 2)
- ABCB4 (ATP binding cassette subfamily B member 4)
- ABHD2 (abhydrolase domain containing 2, acylglycerol lipase)
- ACTR3B (actin related protein 3B)
- ADAMTS7 (ADAM metallopeptidase with thrombospondin type 1 motif 7)
- ADCK5 (aarF domain containing kinase 5)
- AGTPBP1 (ATP/GTP binding carboxypeptidase 1)
- AKNA (AT-hook transcription factor)
- ALDH1A1 (aldehyde dehydrogenase 1 family member A1)
- ALKBH5 (alkB homolog 5, RNA demethylase)
- ANAPC11 (anaphase promoting complex subunit 11)
- ANKRD36 (ankyrin repeat domain 36)
- ANXA6 (annexin A6)
- ARHGAP31 (Rho GTPase activating protein 31)
- ASB13 (ankyrin repeat and SOCS box containing 13)
- ATP8B2 (ATPase phospholipid transporting 8B2)
- ATP8B3 (ATPase phospholipid transporting 8B3)
- B9D1 (B9 domain containing 1)
- BHLHA15 (basic helix-loop-helix family member a15)
- BTBD9 (BTB domain containing 9)
- CCDC138 (coiled-coil domain containing 138)
- CCSAP (centriole, cilia and spindle associated protein)
- CDA (cytidine deaminase)
- CDKN1A (cyclin dependent kinase inhibitor 1A)
- CES3 (carboxylesterase 3)
- CHCHD4 (coiled-coil-helix-coiled-coil-helix domain containing 4)
- CHKB (choline kinase beta)
- CKS1B (CDC28 protein kinase regulatory subunit 1B)
- CMTM4 (CKLF like MARVEL transmembrane domain containing 4)
- CNTLN (centlein)
- CNTRL (centriolin)
- CORO2B (coronin 2B)
- CSNK1G2 (casein kinase 1 gamma 2)
- CTSC (cathepsin C)
- CYTH3 (cytohesin 3)
- DAP (death associated protein)
- DAPK2 (death associated protein kinase 2)
- DENND5A (DENN domain containing 5A)
- DNPH1 (2'-deoxynucleoside 5'-phosphate N-hydrolase 1)
- DPYD (dihydropyrimidine dehydrogenase)
- DUOX1 (dual oxidase 1)
- EPDR1 (ependymin related 1)
- EPHB3 (EPH receptor B3)
- ETV5 (ETS variant transcription factor 5)
- EXT1 (exostosin glycosyltransferase 1)
- F13A1 (coagulation factor XIII A chain)
- FABP6 (fatty acid binding protein 6)
- FAM185A (family with sequence similarity 185 member A)
- FBXO33 (F-box protein 33)
- FLNA (filamin A)
- FN1 (fibronectin 1)
- FOXO1 (forkhead box O1)
- GLI2 (GLI family zinc finger 2)
- GMEB2 (glucocorticoid modulatory element binding protein 2)
- GNAZ (G protein subunit alpha z)
- HEMK1 (HemK methyltransferase 1, mitochondrial release factors N(5)-glutamine)
- HIF1A (hypoxia inducible factor 1 subunit alpha)
- HSD11B2 (hydroxysteroid 11-beta dehydrogenase 2)
- ICOSLG (inducible T cell costimulator ligand)
- IGFBP3 (insulin like growth factor binding protein 3)
- INO80C (INO80 complex subunit C)
- ISL2 (ISL LIM homeobox 2)
- JPT1 (Jupiter microtubule associated homolog 1)
- KANK3 (KN motif and ankyrin repeat domains 3)
- KCTD12 (potassium channel tetramerization domain containing 12)
- KIAA1586 (KIAA1586)
- KLHL18 (kelch like family member 18)
- KLHL9 (kelch like family member 9)
- LIN7A (lin-7 cell polarity scaffold A)
- LSM5 (LSM5 homolog, U6 small nuclear RNA and mRNA degradation associated)
- LYSMD1 (LysM domain containing 1)
- MAD2L1BP (MAD2L1 binding protein)
- MAGEA2 (MAGE family member A2)
- MAP3K20 (mitogen-activated protein kinase kinase kinase 20)
- MARK4 (microtubule affinity regulating kinase 4)
- METAP1D (methionyl aminopeptidase type 1D, mitochondrial)
- MFHAS1 (multifunctional ROCO family signaling regulator 1)
- MFSD8 (major facilitator superfamily domain containing 8)
- MIMS2 (mitochondrial inner membrane structural 2)
- MRC2 (mannose receptor C-type 2)
- MSX2 (msh homeobox 2)
- MYL3 (myosin light chain 3)
- MYO9A (myosin IXA)
- MYPOP (Myb related transcription factor, partner of profilin)
- NCKAP5L (NCK associated protein 5 like)
- NHSL1 (NHS like 1)
- NUDT7 (nudix hydrolase 7)
- OAF (out at first homolog)
- P3H4 (prolyl 3-hydroxylase family member 4 (inactive))
- PABPN1 (poly(A) binding protein nuclear 1)
- PALM3 (paralemmin 3)
- PIGX (phosphatidylinositol glycan anchor biosynthesis class X)
- PLAUR (plasminogen activator, urokinase receptor)
- PPARD (peroxisome proliferator activated receptor delta)
- PPHLN1 (periphilin 1)
- PRMT2 (protein arginine methyltransferase 2)
- PUM1 (pumilio RNA binding family member 1)
- PYGO2 (pygopus family PHD finger 2)
- QTGAL (queuosine-tRNA galactosyltransferase)
- RGS12 (regulator of G protein signaling 12)
- RHOD (ras homolog family member D)
- RNF13 (ring finger protein 13)
- RWDD2A (RWD domain containing 2A)
- SBNO2 (strawberry notch homolog 2)
- SELENOM (selenoprotein M)
- SGMS2 (sphingomyelin synthase 2)
- SIAH1 (siah E3 ubiquitin protein ligase 1)
- SIGIRR (single Ig and TIR domain containing)
- SKIL (SKI like proto-oncogene)
- SLC4A11 (solute carrier family 4 member 11)
- SMIM19 (small integral membrane protein 19)
- STC2 (stanniocalcin 2)
- STK17B (serine/threonine kinase 17b)
- SULT1C2 (sulfotransferase family 1C member 2)
- TESC (tescalcin)
- TFCP2L1 (transcription factor CP2 like 1)
- TIMM9 (translocase of inner mitochondrial membrane 9)
- TLE1 (TLE family member 1, transcriptional corepressor)
- TMEM161B (transmembrane protein 161B)
- TMEM39B (transmembrane protein 39B)
- TMEM41B (transmembrane protein 41B)
- TPM1 (tropomyosin 1)
- TRIM35 (tripartite motif containing 35)
- TTBK2 (tau tubulin kinase 2)
- TTC17 (tetratricopeptide repeat domain 17)
- TTC7A (tetratricopeptide repeat domain 7A)
- UQCR10 (ubiquinol-cytochrome c reductase, complex III subunit X)
- WHR1 (winged helix repair factor 1)
- ZC3H14 (zinc finger CCCH-type containing 14)
- ZC3H6 (zinc finger CCCH-type containing 6)
- ZCCHC24 (zinc finger CCHC-type containing 24)
- ZFP90 (ZFP90 zinc finger protein)
- ZFPM1 (zinc finger protein, FOG family member 1)
- ZMAT5 (zinc finger matrin-type 5)
- ZNF107 (zinc finger protein 107)
- ZNF200 (zinc finger protein 200)
- ZNF274 (zinc finger protein 274)
- ZNF431 (zinc finger protein 431)
- ZNF639 (zinc finger protein 639)
- ZNF658 (zinc finger protein 658)
- ZNF711 (ZFX family zinc finger ZNF711)
- ZNF749 (zinc finger protein 749)
- ZNF76 (zinc finger protein 76)
- ZNF865 (zinc finger protein 865)
